# Genes Up-Regulated In Expression In Drosophila S2 Line Encoding Toxic Repeat-Containing dsRNA GSE42910

Organism: Homo sapiens
Source: Enrichr library HDSigDB Human 2021
Set type: gene signatures collected for Huntington's disease research
Resource: https://www.hdinhd.org/

Genes (126):
DDC COQ4 RSPH1 WWOX DGKI ARPC1A TEKT1 YJEFN3 DIPK2A IFT54 ANAPC7 FZD7 GEN1 NR4A3 SRSF3 AWAT2 FZD2 SEMA5B PSMC4 GPCPD1 ABCG2 DHRS11 TMED4 MORN5 DGKZ
CCDC40 COX7A1 COX7A2 ARPC1B GTF2A2 GCDH IGSF9B POC1A UGT2A3 MCPH1 CCDC13 TDG PGLYRP4 XRCC1 HPD COX7A2L DDO SLC35D2 DNAL1 H2AC21 SERPINB4 ABAT CTRB1 COX7A2P2 CTR9
SLC18A2 SREK1 PGLYRP1 POC1B NPHS1 IGSF9 NKX2-1 GGACT ALKBH1 EIF3F SLC18A1 HES1 GLTP RAP1GAP2 TBCEL MOGAT2 SEMA5A NR4A1 MORN3 ZDHHC6 EXOSC2 HPGD JAGN1 ABLIM2 ELP2
REM1 ABLIM3 PGLYRP3 SNAP91 TARDBP SLC3A1 SARS2 SESTD1 LIG3 PIWIL1 NAXE DAO CRY2 SERPINB3 HES6 FAIM TRMU CHID1 TXN PIWIL4 SLC35D1 RALA MOGAT1 TANGO2 TBXAS1
SRSF7 CRIPT TTC36 RRAD CTRB2 PICALM NR4A2 KCNK18 SULT4A1 SULT1E1 SERPINI1 NKX2-4 DUSP3 RALB RNF11 RPS11 HGD DUSP26 FZD1 IFT56 PGLYRP2 PHPT1 PIWIL2 NPHS2 SRSF11
PIP5K1A

Study: GSE42910
